CLK2 knockdown 96h HT29
Homo sapiens, Enrichr library L1000 Kinase and GPCR Perturbations

Set type: genes differentially expressed after knockdown, knockout, mutation or overexpression of the named gene
Resource: https://clue.io/

Up-regulated or higher (300):
ABCC5, ACADSB, ACIN1, ADAM7, ADAMTSL2, ADARB2, AFF1, AGRP, AKAP10, AKAP6, ANO2, AP4S1, APBA3, ARHGEF10L, ARNT, ASMTL-AS1, ATP10A, ATP6V1G2, ATP8B3, AVP, B3GNT4, BAZ2B, BBS1, BBS9, BCKDHA,
BCL2, BEND5, BIN3-IT1, BOK, BTF3, C11orf16, CACNA1E, CACNA1G, CACNA1I, CBX8, CCDC40, CCDC82, CCDC92, CCSER2, CD160, CDC14B, CDH22, CDK13, CDK6, CDK7, CDKN2A-AS1, CFAP410, CFAP70, CFAP74, CHAT,
CHMP1B, CHMP6, CHRNA2, CLN8, COPS2, COQ7, CPEB3, CRYBA4, CRYBB1, CSNK1A1, CYP2C18, CYP2C19, DECR1, DEFB126, DHDDS, DRC11, DYNC2I1, EAPP, EFR3B, EIPR1, ELSPBP1, ENTPD2, EXPH5, FGF18, FGFR2,
FNDC8, FOXO4, FRS3, FSCN2, FZD8, GAA, GAB1, GABRA6, GABRQ, GAD2, GCGR, GEMIN8, GFER, GIGYF2, GJA4, GLRA2, GOLGA8G, GP5, GP9, GPATCH8, GPR4, GPT, GPX5, GRM1, GRM3,
GRM4, H2BC21, H6PD, HARS2, HCG9, HDAC5, HDC, HGC6.3, HGFAC, HMGA2, HSD17B10, HSP90B1, HSPB2, HTR1E, IGF2R, IGFALS, IKBKE, IKZF1, IL12RB1, IL4R, KATNBL1, KCNH4, KIAA0753, KIF25, KIF25-AS1,
KIF5C, KLHL35, KLK13, KLK15, LAMA1, LAMTOR2, LINC01558, LINC01587, LIPA, LOC100131532, LOC145678, LOC440792, LOC441601, LOC79999, LPGAT1, LRIT1, LRRC3, LTC4S, LUZP1, LY6G6E, LYRM9, MAP1A, MAP1LC3C, MAP2K5, MAP3K12,
MATK, MAX, MED12, MED13L, MEF2D, MKRN3, MNAT1, MOK, MRNIP, MRPL11, MRPS27, MSI1, MTUS2, MYBPC3, MYF6, MYL10, MYLK3, NBR2, NDST3, NENF, NEUROG3, NKX2-1, NKX2-5, NR2F6, NR5A1,
NRG2, NUP133, OPA3, OR2H1, OTOF, PAIP2B, PARD6B, PCDHB11, PCDHB6, PDCD6, PDE6A, PDE6G, PDIA4, PDX1, PEX16, PFKL, PHGDH, PIN4, PIWIL2, PLCH1, PNN, POLM, PPBPP2, PPIL6, PRDM11,
PRKAG2, PTCH2, PTGDR, PVT1, RALGAPA1, RBM48, RCE1, RGS12, RPL11, RPL13A, RPL28, RPL37, RPLP2, RPS12, RPS13, RPS20, RPS29, RPS3, RPS7, RREB1, RRN3P1, RUNX2, RYR2, SARDH, SCAND2P,
SCCPDH, SEMA4G, SERINC3, SIRT4, SIRT5, SLC12A5, SLC14A2, SLC16A8, SLC24A1, SLC24A2, SLC2A4, SMAD6, SMAD9, SMG6, SMOX, SMPD3, SNX24, SNX6, SOX4, SP3P, SPAG11B, SPINT3, SPN, ST8SIA4, STX16,
SULT1A2, SYN2, TAC3, TBC1D2B, TECPR2, TF, THRA, TIMM22, TLE6, TLN2, TLX3, TMEM143, TMEM242, TMEM50A, TNXB, TPSG1, TRBV10-2, TREX2, TRIM46, TRIM52, TRMO, TRPC4AP, TSKS, TTC22, UBE3B,
UNC5C, USP6, VPS41, VPS53, VRTN, WAS, WASHC5, WSCD2, WWOX, XRCC1, YIPF2, YIPF6, ZBTB1, ZC2HC1C, ZC4H2, ZDHHC24, ZFP2, ZIM2, ZNF14, ZNF287, ZNF358, ZNF606, ZNF614, ZNF839, ZSCAN2

Down-regulated or lower (300):
CDC14A SNTB2 RPL23A NUDT7 H3-4 KIF2C ZSWIM8 IFNB1 HCG4B TRAIP KCNC4 OR2J2 HTR1D LOC730227 CYTH3 MCF2L2 DCAF17 RGCC ERCC4 MGC13053 SLC25A31 NUSAP1 FGF22 CYSLTR1 SLC66A3
GPR50 DIAPH2-AS1 RFPL1 LARGE1 TEX12 LDHAL6B PKD2L2 DCAF1 ANKRD36BP2 KRTAP2-4 ULK4 KTN1 GTF2A1 OR5I1 IFNA5 TAF7L RFC1 SBF1 XRCC6 TIGD6 TRPC5 AP4E1 MCHR1 LRRC8B EEF1A1
TRMT44 IFNA8 PYGO1 FSHR MIA2 E2F1 SPO11 CALCR ASMT NUP85 TAS2R7 HCRT NVL IMPG1 POLR2K GJA8 GNRHR DSG2 ZNF749 PSMD2 RPS6KA6 LOC51145 POLG MLNR CISD1
CTNNAL1 FAM13C HRH4 NPHP1 RAD54L RARS2 TLL1 HR44 PPIA KYAT1 FLJ11292 PSMD9 NPY2R GABRG3 RNF17 AGBL3 NIN TRPC3 ATP6V0A2 MYO3A ZC3H7B MUSK CACNG4 GALR1 AKAP5
ZNF355P IFIH1 OPRM1 PRIM2 SPATA31F2P SUV39H2 GLRA3 KPNA6 PTTG2 TACR1 LOC57399 GNGT1 SLC4A10 CLSPN DELEC1 IFNA10 GNAT1 JPT2 GLP2R BRD7P3 LRRN2 DMC1 SLC5A4 CTAGE1 DRD3
MGC4859 RPL32 CETN1 TRIM17 SLC25A17 CDC25C POU4F3 FOXP3 OR7E87P PDE6C KCNC2 NAA11 SLC25A30 GAPDH NCAPH2 IQCH HNRNPA3P1 SSTR1 ANKS1B ACOXL CD40LG GTSE1 TBC1D29P CRHR2 KIF24
CAST SMG7 CLCA3P PPEF2 KIR2DL1 CHRNB4 RPL41 ZNF471 OR2B2 XYLB ZFP36 GMNN TIMELESS FCGR1A CMA1 PYCR1 DONSON ZNF480 DNPEP MAGEC1 SFMBT1 COL19A1 BNIP1 IL12A SLC75A1
RAVER2 LYZL6 RBMY2FP MS4A2 LINC00837 PLA2G2F SMC4 SPICE1 TSBP1 PHLPP2 GTPBP10 SYN3 TAPT1 HECW1 MROH9 OTOR KCNH6 OR2B6 PIK3R4 TFDP3 SP2 LOC100131510 RPS18 IFNA2 TBL1Y
CENPO CDY1 NRF1 NOX3 CFAP68 SOX14 ZNF695 RAB9BP1 RANGAP1 PAPOLB GRM7 RRP8 IFNA14 SAA3P PPP5C GNAT3 CENPI ORC5 PCDH11X SLC30A4 PAK4 TADA2A EFCAB14 SENP6 ELK4
CENPQ PRO2964 PLK4 ZNF780B DKFZP434A062 CT62 NPVF MTMR7 ADAM5 CHRNB3 CENPM PPIAL4A TREH HCN4 TAF6L EXOG LOC100131298 ZNF674 ADGB USH2A OTUD7B IFNA6 GUCA1B SDHB KNL1
SMIM2 PPP2R5A SCN7A ADAM2 PCDHGA11 CCDC144A PDE12 SRC KCNV2 FAM66D RAD51 SPIN2A CDH20 FBXO4 BPNT1 RAD21L1 PCDHGB6 CASR GCM2 MGAT3 BPESC1 ADAM18 FOXE3 C6orf47 ADCY10
ADAMTS20 MORC1 PBOV1 ZNF81 FANCA LINC00588 NME8 CYP2R1 ZNF280B RNGTT EPHA5 GPR37L1 MMP27 IL9 GRTP1 ZCCHC4 IL17A BRCA1 SDC1 HFE IFNA16 ZNF613 NUP188 RPL7A PAX4
